# imipenem-2873

Organism: Homo sapiens
Source: Harmonizome dataset CMAP Signatures of Differentially Expressed Genes for Small Molecules
Set type: small molecule perturbation
Association: gene-small molecule associations by differential expression of gene following small molecule perturbation
Measurement: gene expression by microarray

Increased expression (98):
- PPP1R15A (protein phosphatase 1 regulatory subunit 15A)
- CCDC7 (coiled-coil domain containing 7)
- EVI5 (ecotropic viral integration site 5)
- CD22 (CD22 molecule)
- ZFP64 (ZFP64 zinc finger protein)
- C22orf46P (chromosome 22 open reading frame 46, pseudogene)
- SPINK5 (serine peptidase inhibitor Kazal type 5)
- TEF (TEF transcription factor, PAR bZIP family member)
- DNAI2 (dynein axonemal intermediate chain 2)
- N4BP3 (NEDD4 binding protein 3)
- CEACAM3 (CEA cell adhesion molecule 3)
- MIER2 (MIER family member 2)
- GPR75 (G protein-coupled receptor 75)
- PIDD1 (p53-induced death domain protein 1)
- HS3ST1 (heparan sulfate-glucosamine 3-sulfotransferase 1)
- CRYM (crystallin mu)
- CEP43 (centrosomal protein 43)
- GSTT4 (glutathione S-transferase theta 4)
- RABEP2 (rabaptin, RAB GTPase binding effector protein 2)
- CACNG1 (calcium voltage-gated channel auxiliary subunit gamma 1)
- CTNS (cystinosin, lysosomal cystine transporter)
- ISL1 (ISL LIM homeobox 1)
- PDLIM4 (PDZ and LIM domain 4)
- TM4SF1 (transmembrane 4 L six family member 1)
- CASP4 (caspase 4)
- SPRED2 (sprouty related EVH1 domain containing 2)
- MEF2D (myocyte enhancer factor 2D)
- FCN2 (ficolin 2)
- MRPL41 (mitochondrial ribosomal protein L41)
- NNAT (neuronatin)
- SLC6A6 (solute carrier family 6 member 6)
- RUNX1 (RUNX family transcription factor 1)
- ZNF552 (zinc finger protein 552)
- HIVEP3 (HIVEP zinc finger 3)
- PHF20L1 (PHD finger protein 20 like 1)
- SPTB (spectrin beta, erythrocytic)
- POU4F1 (POU class 4 homeobox 1)
- FBLN1 (fibulin 1)
- SPDEF (SAM pointed domain containing ETS transcription factor)
- KCNJ5 (potassium inwardly rectifying channel subfamily J member 5)
- APLP1 (amyloid beta precursor like protein 1)
- CSF2RB (colony stimulating factor 2 receptor subunit beta)
- ITGB3 (integrin subunit beta 3)
- YIF1B (Yip1 interacting factor homolog B, membrane trafficking protein)
- HERC5 (HECT and RLD domain containing E3 ubiquitin protein ligase 5)
- AKT3 (AKT serine/threonine kinase 3)
- EPS15L1 (epidermal growth factor receptor pathway substrate 15 like 1)
- VNN2 (vanin 2)
- ZFPM2 (zinc finger protein, FOG family member 2)
- SLN (sarcolipin)
- EMID1 (EMI domain containing 1)
- PKNOX2 (PBX/knotted 1 homeobox 2)
- NEFL (neurofilament light chain)
- NELL2 (neural EGFL like 2)
- MEAK7 (MTOR associated protein MEAK7)
- DLGAP2 (DLG associated protein 2)
- GPR39 (G protein-coupled receptor 39)
- NR6A1 (nuclear receptor subfamily 6 group A member 1)
- NPY6RP (neuropeptide Y receptor Y6, pseudogene)
- CHRM2 (cholinergic receptor muscarinic 2)
- GPC3 (glypican 3)
- ITM2C (integral membrane protein 2C)
- SIGLEC6 (sialic acid binding Ig like lectin 6)
- MAPK8IP1 (mitogen-activated protein kinase 8 interacting protein 1)
- CEACAM4 (CEA cell adhesion molecule 4)
- KLHL25 (kelch like family member 25)
- DYRK1A (dual specificity tyrosine phosphorylation regulated kinase 1A)
- ADAMTSL3 (ADAMTS like 3)
- SOHLH2 (spermatogenesis and oogenesis specific basic helix-loop-helix 2)
- TONSL (tonsoku like, DNA repair protein)
- TNFAIP3 (TNF alpha induced protein 3)
- FXYD5 (FXYD domain containing ion transport regulator 5)
- TERT (telomerase reverse transcriptase)
- ERP44 (endoplasmic reticulum protein 44)
- BAZ2A (bromodomain adjacent to zinc finger domain 2A)
- FRMPD1 (FERM and PDZ domain containing 1)
- ELMO1 (engulfment and cell motility 1)
- PCDH17 (protocadherin 17)
- JAG1 (jagged canonical Notch ligand 1)
- FGFR4 (fibroblast growth factor receptor 4)
- AAMDC (adipogenesis associated Mth938 domain containing)
- HOXA10 (homeobox A10)
- FGF20 (fibroblast growth factor 20)
- ARID1A (AT-rich interaction domain 1A)
- ZMAT4 (zinc finger matrin-type 4)
- SCN4A (sodium voltage-gated channel alpha subunit 4)
- RASA3 (RAS p21 protein activator 3)
- BORCS6 (BLOC-1 related complex subunit 6)
- NR4A2 (nuclear receptor subfamily 4 group A member 2)
- CD58 (CD58 molecule)
- TDRD12 (tudor domain containing 12)
- SRCAP (Snf2 related CREBBP activator protein)
- SOAT2 (sterol O-acyltransferase 2)
- TMEM121 (transmembrane protein 121)
- PON3 (paraoxonase 3)
- CYP17A1 (cytochrome P450 family 17 subfamily A member 1)
- EXOSC1 (exosome component 1)
- STIM1 (stromal interaction molecule 1)

Decreased expression (99):
- ACTG2 (actin gamma 2, smooth muscle)
- ANKRD40 (ankyrin repeat domain 40)
- APBB3 (amyloid beta precursor protein binding family B member 3)
- ARHGEF26 (Rho guanine nucleotide exchange factor 26)
- AXIN1 (axin 1)
- BCKDHA (branched chain keto acid dehydrogenase E1 subunit alpha)
- CBLL1 (Cbl proto-oncogene like 1)
- CBR1 (carbonyl reductase 1)
- CCDC85C (coiled-coil domain containing 85C)
- CDK3 (cyclin dependent kinase 3)
- CDK5 (cyclin dependent kinase 5)
- CIC (capicua transcriptional repressor)
- CLCF1 (cardiotrophin like cytokine factor 1)
- CLCN2 (chloride voltage-gated channel 2)
- CNPY3 (canopy FGF signaling regulator 3)
- DAPP1 (dual adaptor of phosphotyrosine and 3-phosphoinositides 1)
- DLST (dihydrolipoamide S-succinyltransferase)
- DNALI1 (dynein axonemal light intermediate chain 1)
- EMSY (EMSY transcriptional repressor, BRCA2 interacting)
- ENTPD7 (ectonucleoside triphosphate diphosphohydrolase 7)
- FBXO31 (F-box protein 31)
- FBXW12 (F-box and WD repeat domain containing 12)
- FFAR2 (free fatty acid receptor 2)
- FOXRED2 (FAD dependent oxidoreductase domain containing 2)
- GCA (grancalcin)
- GIT1 (GIT ArfGAP 1)
- GLS2 (glutaminase 2)
- GNA12 (G protein subunit alpha 12)
- GTF2F2 (general transcription factor IIF subunit 2)
- GTF2H3 (general transcription factor IIH subunit 3)
- H2AC13 (H2A clustered histone 13)
- H3C2 (H3 clustered histone 2)
- HSD17B1 (hydroxysteroid 17-beta dehydrogenase 1)
- IFT140 (intraflagellar transport 140)
- ITGA5 (integrin subunit alpha 5)
- KCNK15 (potassium two pore domain channel subfamily K member 15)
- KIF3A (kinesin family member 3A)
- LARS1 (leucyl-tRNA synthetase 1)
- LMNB1 (lamin B1)
- LRCH1 (leucine rich repeats and calponin homology domain containing 1)
- LRRC37A2 (leucine rich repeat containing 37 member A2)
- LYL1 (LYL1 basic helix-loop-helix family member)
- MAFB (MAF bZIP transcription factor B)
- MBTD1 (mbt domain containing 1)
- MCOLN1 (mucolipin TRP cation channel 1)
- METTL16 (methyltransferase 16, RNA N6-adenosine)
- MGC12488
- NDST2 (N-deacetylase and N-sulfotransferase 2)
- NEAT1 (nuclear paraspeckle assembly transcript 1)
- NFAT5 (nuclear factor of activated T cells 5)
- NLRX1 (NLR family member X1)
- NMU (neuromedin U)
- NPIPB15 (nuclear pore complex interacting protein family member B15)
- NPIPB3 (nuclear pore complex interacting protein family member B3)
- NPY1R (neuropeptide Y receptor Y1)
- OSGIN1 (oxidative stress induced growth inhibitor 1)
- OSMR (oncostatin M receptor)
- PCDHB13 (protocadherin beta 13)
- PHF14 (PHD finger protein 14)
- PLA2G10 (phospholipase A2 group X)
- PLCB3 (phospholipase C beta 3)
- PLEKHA6 (pleckstrin homology domain containing A6)
- PLEKHO2 (pleckstrin homology domain containing O2)
- PNPLA6 (patatin like domain 6, lysophospholipase)
- POMT2 (protein O-mannosyltransferase 2)
- PRR4 (proline rich 4)
- RBL1 (RB transcriptional corepressor like 1)
- RBM42 (RNA binding motif protein 42)
- RRP9 (ribosomal RNA processing 9, U3 small nucleolar RNA binding protein)
- RWDD3 (RWD domain containing 3)
- SEC22A (SEC22 homolog A, vesicle trafficking protein)
- SLC22A4 (solute carrier family 22 member 4)
- SPRYD7 (SPRY domain containing 7)
- SSR3 (signal sequence receptor subunit 3)
- STAG3 (STAG3 cohesin complex component)
- STEEP1 (STING1 ER exit protein 1)
- SUZ12P1 (SUZ12 pseudogene 1)
- TAOK1 (TAO kinase 1)
- TBP (TATA-box binding protein)
- THOP1 (thimet oligopeptidase 1)
- TLR2 (toll like receptor 2)
- TPCN1 (two pore segment channel 1)
- TRMT2B (tRNA methyltransferase 2B)
- VWA1 (von Willebrand factor A domain containing 1)
- WDR33 (WD repeat domain 33)
- XPNPEP3 (X-prolyl aminopeptidase 3)
- XRCC2 (X-ray repair cross complementing 2)
- XYLT2 (xylosyltransferase 2)
- YIPF3 (Yip1 domain family member 3)
- YY2 (YY2 transcription factor)
- ZBTB6 (zinc finger and BTB domain containing 6)
- ZC3H3 (zinc finger CCCH-type containing 3)
- ZNF273 (zinc finger protein 273)
- ZNF324 (zinc finger protein 324)
- ZNF329 (zinc finger protein 329)
- ZNF37BP (zinc finger protein 37B, pseudogene)
- ZNF480 (zinc finger protein 480)
- ZNF573 (zinc finger protein 573)
- ZNF639 (zinc finger protein 639)
